Organism: Homo sapiens
Source: Harmonizome dataset CM4AI KOLF21J CRISPRi Gene Perturbation Atlas
Set type: gene perturbation
Association: gene-gene perturbation associations by differential expression of gene A following perturbation of gene B
Measurement: gene expression by RNA-seq

Increased expression (212):
MAGIX, BRINP2, BRINP3, TMEM217, PSCA, OCSTAMP, LRRC66, HBZ, MUC22, MYOM3, SHCBP1L, UCP3, FOXR1, PTH2, PAX5, SLC15A5, PLCH2, MANSC4, FMO1, HBD, TREML2, STX11, GPX6, TSHR, HRG,
GALP, ISLR2, LKAAEAR1, TCF12, GPR171, IL23R, RNASE1, PRDM12, LGALS2, TMC3, OR4D9, THSD1, CD300LF, ZNF804A, LOC102724877, GPR179, SLC25A41, STARD6, C5orf52, DTHD1, CCIN, FOXD1, SPDYE6, FPR3, HBA2,
MCEMP1, ZSWIM2, OR2AT4, VCX3B, RBM41, C1QL4, RNF113B, REC114, TLR1, COX8C, TOX3, LOC124906892, PIGZ, IL16, CELF1, CRB1, HES7, GLYAT, RRAD, FMR1NB, CLEC19A, OR10A4, IGFL2, SLC46A3, RNF183,
LY86, ZNF705D, LRRD1, CARD18, CHRND, CHRNG, SCGN, C8orf48, CDCP2, VWA3A, SMIM35, CTSW, OR56A3, TUBA8, CLIC5, CH25H, AKR1B15, KCNK4, MORC1, RNASE11, LRRC36, RTL5, GBA3, MESP1, PNMA6F,
C11orf91, RESP18, C22orf42, GPR83, C11orf16, TPSB2, TDRD10, C17orf113, INSYN1, KIF1C-AS1, P2RX3, CYSLTR1, ANKRD63, ANKRD61, ARR3, AQP3, AMH, MMP19, APOL6, GCNT3, APOL3, CCN6, RHAG, GFY, C20orf204,
BCAS1, CGA, OR2H2, SFTA2, EOMES, PSMA8, SLC18A1, ART1, OXNAD1, GABRD, B4GALNT1, PRH2, ZMYND15, ACSM1, GPR62, DNAJC28, C1orf105, C9orf50, NUTM2F, ANGPTL6, ROM1, CHRM4, VMO1, TNFRSF13C, MED7,
TAS2R31, VAC14, NEK9, SCP2, IL1RAP, TUFM, HMGN4, ZNF805, BAX, NAF1, MPHOSPH9, FLNC, ZBTB47, SPTAN1, KCNC1, SLC4A7, KLHL34, KLF5, ADRB2, CIRSR, MIGA1, TFDP1, POLR2J3, PDE1B, GRIN3A,
HDX, TRIM25, GNAT2, MBTPS1, AP3S1, FXR1, GYPE, DOC2B, MSL3, PARP4, ADAM23, NCK1, STXBP1, SLC22A23, SPEN, ZNF576, DCUN1D5, UBE2E3, UBL5, PACRG, STON1, MUC4, ST8SIA6, USP10, TARS1,
FOXL2, NRIP3, ATP1B2, ATP6V1A, HS3ST5, HSD17B7, KIF21A, INPP5D, VWC2, ZNF649, ELF2, PSMD4

Decreased expression (83):
CIMAP3, MRO, C1QTNF12, DHCR24, DDTL, HAPLN4, C10orf143, CHPF2, RASGEF1A, PMP22, TP53TG5, FAM181B, TRPM1, ZNF804B, CD22, TRAM1L1, CD86, HEPHL1, FOXJ1, MYZAP, AGT, ACTA2, GPR162, SPINK1, OR2A42,
TMOD4, PDZD9, CSTL1, SGPP2, PAG1, QRFP, FNDC5, PLSCR2, CMTM2, CCDC183, FIBIN, MC5R, F2RL2, LRRC26, FNDC3A, WDR36, APAF1, MANSC1, POU2AF3, HARBI1, H3C4, DHRS2, RNPEPL1, FUT4, KDM2B,
WDR12, WDR6, DYNLT3, XPO5, CNOT12, HDIP1, MAP6, LINC02560, C1R, PSME3IP1, GEN1, QTRT1, NME2, PDLIM2, MEPCE, DENND4B, RRM2B, RHBDF1, CNTD1, OR1F1, ASL, NMNAT1, DKK3, EFL1, CSMD1,
TMEM9, LRRC17, RASA2, TBC1D17, MARVELD1, SETD1B, LIN28A, C3orf18

Gene set: CHEK1
checkpoint kinase 1. The protein encoded by this gene belongs to the Ser/Thr protein kinase family. It is required for checkpoint mediated cell cycle arrest in response to DNA damage or the presence of unreplicated DNA. This protein acts to integrate signals from ATM and ATR, two cell cycle proteins involved in DNA damage responses, that also associate with chromatin in meiotic prophase I. Phosphorylation of CDC25A protein phosphatase by this protein is required for cells to delay cell cycle progression in response to double-strand DNA breaks. Several alternatively spliced transcript variants have been found for this gene. [provided by RefSeq, Oct 2011] (NCBI Entrez Gene Database, 1111)
